Organism: Homo sapiens
Source: Harmonizome dataset LINCS L1000 CMAP Chemical Perturbation Consensus Signatures
Set type: small molecule perturbation
Association: gene-small molecule associations by differential expression of gene following small molecule perturbation
Measurement: gene expression by L1000 assay

Increased expression (7):
- E2F2 (E2F transcription factor 2)
- KIF5C (kinesin family member 5C)
- ALDOC (aldolase, fructose-bisphosphate C)
- FSD1 (fibronectin type III and SPRY domain containing 1)
- FNDC11 (fibronectin type III domain containing 11)
- EPHA3 (EPH receptor A3)
- TBX2 (T-box transcription factor 2)

Decreased expression (2):
SNAP25 RPS4Y1

Set: amphotericin
